Cell-essential genes from a targeted transcription factor screen in A-549
Homo sapiens, BioGRID ORCS

this is not a genome-wide screen; the authors screened a targeted kinase domain library in AML versus non-AML cells

Cells: A-549 (Lung Cancer Cell Line)
Setup: Timecourse, 12 Doublings
Phenotype: cell proliferation
Library: Human Kinase Domain-Focused CRISPR Knockout Library (CRISPRn, knockout, Cas9)
Format: Pool, negative selection
Genes scored: 479
Analysis: Log2 Fold Change (L2FC)
Hit criterion: Score.1 (CRISPR Score (CS)) < -1.5
Study: Tarumoto Y (2018), PMID 29526696

Hits (35):
- CDK7 (cyclin dependent kinase 7): CRISPR Score (CS) -7.52
- PRP4K (pre-mRNA processing factor kinase PRP4K): CRISPR Score (CS) -6.99
- CHEK1 (checkpoint kinase 1): CRISPR Score (CS) -6.92
- CSK (C-terminal Src kinase): CRISPR Score (CS) -6.84
- ATR (ATR checkpoint kinase): CRISPR Score (CS) -6.41
- PLK1 (polo like kinase 1): CRISPR Score (CS) -6.23
- RIOK1 (RIO kinase 1): CRISPR Score (CS) -6.16
- CDK1 (cyclin dependent kinase 1): CRISPR Score (CS) -6.1
- PLK4 (polo like kinase 4): CRISPR Score (CS) -6.04
- CSNK1A1 (casein kinase 1 alpha 1): CRISPR Score (CS) -5.74
- AURKA (aurora kinase A): CRISPR Score (CS) -5.68
- WNK1 (WNK lysine deficient protein kinase 1): CRISPR Score (CS) -5.33
- TTK (TTK protein kinase): CRISPR Score (CS) -4.97
- WEE1 (WEE1 G2 checkpoint kinase): CRISPR Score (CS) -4.87
- CDK9 (cyclin dependent kinase 9): CRISPR Score (CS) -4.81
- NRBP1 (nuclear receptor binding protein 1): CRISPR Score (CS) -4.79
- PKMYT1 (protein kinase, membrane associated tyrosine/threonine 1): CRISPR Score (CS) -4.67
- MTOR (mechanistic target of rapamycin kinase): CRISPR Score (CS) -4.66
- AURKB (aurora kinase B): CRISPR Score (CS) -4.6
- CDC7 (cell division cycle 7): CRISPR Score (CS) -4.15
- TRRAP (transformation/transcription domain associated protein): CRISPR Score (CS) -4.12
- RIOK2 (RIO kinase 2): CRISPR Score (CS) -3.87
- CDK12 (cyclin dependent kinase 12): CRISPR Score (CS) -3.84
- SMG1 (SMG1 nonsense mediated mRNA decay associated PI3K related kinase): CRISPR Score (CS) -3.64
- IGF1R (insulin like growth factor 1 receptor): CRISPR Score (CS) -3.46
- BUB1B (BUB1 mitotic checkpoint serine/threonine kinase B): CRISPR Score (CS) -2.97
- CDK2 (cyclin dependent kinase 2): CRISPR Score (CS) -2.6
- ILK (integrin linked kinase): CRISPR Score (CS) -2.29
- GAK (cyclin G associated kinase): CRISPR Score (CS) -2.19
- PIK3R4 (phosphoinositide-3-kinase regulatory subunit 4): CRISPR Score (CS) -1.9
- CIT (citron rho-interacting serine/threonine kinase): CRISPR Score (CS) -1.75
- CDK11B (cyclin dependent kinase 11B): CRISPR Score (CS) -1.73
- PRKACG (protein kinase cAMP-activated catalytic subunit gamma): CRISPR Score (CS) -1.63
- VRK1 (VRK serine/threonine kinase 1): CRISPR Score (CS) -1.61
- PRKDC (protein kinase, DNA-activated, catalytic subunit): CRISPR Score (CS) -1.61
